# CPC002 HA1E 24H-gw 843682x-10.0

Organism: Homo sapiens
Source: Enrichr library LINCS L1000 Chem Pert
Set type: genes differentially expressed after treatment with a drug or compound
Resource: https://clue.io/

Up-regulated or higher (68):
GPD2, TBC1D1, SNAP25, VAMP4, ZSCAN12, NR0B2, ZZEF1, SEC63, EI24, ODR4, ECD, CALY, AHCYL2, OGFOD1, CPA4, ZP2, FAM149B1, NR0B1, ZRSR2, CDH3, ZNRF4, ZNF783, TIMM9, CA4, HAVCR1,
AGRN, IGHMBP2, ZSCAN16, ZNF839, LMO4, ZPBP, KIF22, EIF2B3, ITSN1, SMC1A, HFE, ZNHIT3, ZNHIT6, IDS, PPP1CA, CEP76, NRF1, CBX3, RAB3GAP1, GTF3C2, CCL25, CD44, ZYX, EPHA3, MAPRE3,
ASRGL1, KRT8P12, ZNF93, HTR3A, ALG12, CTNNAL1, EPHX2, HDAC6, P4HA2, WASHC3, PRPF18, POU4F2, ABCA6, CEP104, ZNHIT1, KDM4B, ZNF84, AMPH

Down-regulated or lower (76):
ACOX3, ADCY2, ADGRB1, ADGRE3, ADRB2, ANO10, APC2, ARID5B, ARL6IP1, ASAH1, ASB8, ATP2B3, ATP6V0E1, BAHD1, BCLAF1, BMP8B, C14orf93, C19orf53, CALR, CBFA2T2, CBLB, CCL18, CCL8, CD7, CEP135,
CEP85, CHRDL1, CLDN11, CLEC16A, CLPX, CNOT4, COLGALT2, CPA2, CREB1, CSGALNACT2, CTRL, DCK, DENR, DHX9, DICER1, DNAH3, DYRK1B, EDDM3B, EGFR, EIF4A1, ELAVL4, FNDC4, FOLH1, FZD9, GADD45B,
GALNT10, GAPDH, GGA2, GNB5, GTF2H3, GUCY1A2, HEBP1, HLF, HLTF, HUS1, IQGAP1, KIAA0485, LYRM1, MCOLN1, NAXD, NOTCH1, NT5DC2, OPLAH, RECK, SHB, SLC2A6, SPAG7, STIMATE, TGFBR2, TMED10,
XBP1
